Gene list: BB-69-YQ35_10uM
Species: Homo sapiens
Database: Harmonizome dataset NIBR DRUG-seq U2OS MoA Box Gene Expression Profiles
Description: Dose=10uM, (3-Morpholin-4-yl-1-oxa-2-aza-3-azoniacyclopenta-2,4-dien-5-yl)azanide, Nitric Oxide Donors targeting GUCY1A2, GUCY1A1, GUCY1B1 (Novartis, 65388)
Link: https://pubchem.ncbi.nlm.nih.gov/compound/65388
Set type: drug perturbation
Association: gene-drug perturbation associations by differential expression of gene following drug perturbation
Measurement: gene expression by RNA-seq

Increased expression (3):
- RRP9 (ribosomal RNA processing 9, U3 small nucleolar RNA binding protein)
- TIMM8B (translocase of inner mitochondrial membrane 8 homolog B)
- FKBP1A (FKBP prolyl isomerase 1A)
